Gene list: GSE120429 D316A-Transgen Fat Mm SubcutWAT
Species: Homo sapiens
Database: Enrichr library Diabetes Perturbations GEO 2022
Study: GSE120429
Set type: genes differentially expressed in disease samples or models against controls
Resource: https://appyters.maayanlab.cloud/#/Gene_Expression_T2D_Signatures

Down-regulated or lower (181):
ABRA, ACSL6, ACSM3, ACTA1, ACTN2, ACTN3, ADPRHL1, AMPD1, ANO5, APOBEC2, AQP4, ART1, ASB11, ASB14, ASB2, ASB5, ATP13A5, ATP2A1, B3GNT5, BCL11A, BEX1, BLK, BTLA, CACNA1I, CACNA1S,
CACNG1, CACNG6, CAPN3, CASR, CCL22, CCR6, CCR7, CD163L1, CD19, CD4, CD79A, CD79B, CD96, CFD, CIMAP1D, CKM, CKMT2, CLCN1, CMYA5, COCH, COL24A1, CR2, CRIP3, CXCL13, CXCR5,
CYP2E1, DDIT4L, DHRS7C, DSC3, DUSP13B, EEF1A2, ENO3, ERBB4, FAM180A, FCMR, FCRL1, FCRLA, FOXP3, GPR174, GPR18, GPR83, GRAP2, GREM1, HHATL, HRC, IGFN1, IL12A, IL22RA2, IL9R, JSRP1,
KCNA7, KCNC1, KCNG4, KCNJ11, KCNJ12, KLHL14, KLHL30, KLHL40, KLHL41, KY, LBX1, LMOD2, LMOD3, LRRC2, LRRC30, LTB, LTK, LY6D, MB, MLF1, MORN4, MS4A1, MYADML2, MYBPC1, MYBPC2,
MYCL, MYF6, MYH1, MYH4, MYLK2, MYLK4, MYO18B, MYOM2, MYOT, MYOZ1, MYOZ2, MYOZ3, MYPN, MZB1, NCAM2, NEB, NEU2, NRAP, NSG2, NTRK1, OBSCN, OSTN, PATE4, PAX5, PDLIM3,
PGAM2, POU2AF1, PPP1R14C, PPP1R27, PPP1R3A, PVALB, PYGM, RASSF6, RBFOX1, RBM24, RHBG, RIPK4, RORC, RPL3L, RRAGD, RYR1, SCN4A, SCN4B, SELL, SGCA, SH3BGR, SIT1, SLAIN1, SLC9A2, SMPX,
SNAI3, SPIB, SRPK3, SYPL2, TCAP, TCF7, TESPA1, TMEM233, TMEM38A, TMOD4, TNFRSF13C, TNNC2, TNNI2, TNNT3, TPM2, TRDN, TREML2, TRIM54, TRIM55, TRIM63, TRIM72, TSPAN10, TSPAN8, TTN, TXLNB,
UNC5CL, UNC93A, VGLL2, WNK2, XIRP1, XIRP2
